Organism: Homo sapiens
Source: Enrichr library RNAseq Automatic GEO Signatures Human
Set type: genes differentially expressed between conditions of a GEO RNA-seq study

Up-regulated or higher (250):
BCAN, ADAMDEC1, TNFRSF4, BIRC7, BEX2, MLLT3, CTD-3092A11.3, AQP3, PRAF2, RPP25, PPP1R21, SOCS3, HCFC1R1, SDSL, AK1, CYB561A3, GIPC1, HLA-DPB1, MPEG1, EGFL7, SPINT2, SEMA4C, ETS2, CARD16, ALDH1A1,
CEBPA, HLA-DQB1, CERS4, AGRP, CDC42EP3, GAPT, CES1, TNNT1, TM7SF2, LGMN, AIM2, SLCO4C1, FXYD1, CMB9-22P13.1, IGF2BP2, PDGFB, IPCEF1, PNPLA4, TMIE, RDH5, LTBP4, HLA-DRA, CD3D, SLC25A37, NPIPA7,
SNAPC1, NOTCH1, TAMALIN, FXYD6, TRAT1, AZU1, FOXD1, PLAG1, CD74, SPATC1L, OCEL1, METRN, MT1G, PLEKHB1, CST3, CFD, TMEM14A, S100A12, TMEM138, TCHH, CCDC88C, CXCR4, MAPK12, SECTM1, CKB,
LAPTM4B, PID1, SULT1A4, LINC02694, S100A4, GCSAM, HSD11B1L, TKFC, BATF3, A4GALT, SMAD3, ICAM3, NRG1, RAB11FIP5, ISL2, LBH, HLA-DOA, GOLGA8B, NBPF9, FAM229B, CDR2L, CSF2RA, LGALS3, RAB39B, UBAC2,
LHB, NSMAF, AL928654.7, UBE2Q2P2, PCID2, PNMA2, NFE2L3, GPCPD1, PPM1N, RABAC1, MEIS3, MT1X, PPIAL4G, PTGDS, PRDM1, TRGC1, ITGB7, AHR, DYNLT2, PCGF2, AC008746.10, ITM2C, AGRN, SPINK2, SPTBN4,
SDS, FBL, S100A8, KBTBD7, LYZ, CREB5, PDZD7, TNFRSF18, SELENOM, SELL, MT1M, HSF4, SPOCK2, TGFBR3L, PLAAT3, ZNF516, SH3BP4, SAMSN1, FAM241B, FAM27E3, CTSF, GABBR1, GALM, RGS9, DNASE2,
TCEA2, CLEC10A, IFT81, CRIP2, RALGDS, CASTOR1, IL3RA, MAP3K7CL, TNNI3, RAB3A, SEMA4D, ELL, C1orf56, ARHGEF37, ISYNA1, CMKLR1, GLIS2, TSC22D3, KRT73, HMSD, ZNF883, HES1, AC010547.9, NPM3, ANXA6,
PCSK4, CCR2, TRPT1, PKIG, HSD17B8, SEC22B, TMOD2, UPK3A, MT1H, RARG, RGS2, IL1R1, ISG20, TRAPPC6A, DENND6B, ANKRD13C-DT, SLC25A23, IRAK3, PLD4, IL7R, C12orf57, KRT10-AS1, PPCDC, FBXL16, MYCL,
CYFIP2, S100A3, HLA-DQA1, ICAM4, CAVIN1, IZUMO4, LEF1, DAB2IP, C8G, SCN1B, LPCAT1, CEP131, CHCHD6, CASP1, PRMT2IP, SLFN11, SLC45A4, ADAMTSL4, MTURN, FCN1, KLF4, ASGR1, VCAN, HLA-DRB1, DNAJC12,
SLC29A1, GAMT, CEMP1, TMEM273, CRIP1, PRPF40B, RP11-475C16.1, GPBAR1, SELPLG, IFNGR1, NEK6, MMP2, IER3, CD93, WDR54, CD200R1L, RPL36A-HNRNPH2, RBP7, SOX12, PRTN3, AP1M2, CDIPTOSP, TRAC, PROC, NOL4L

Down-regulated or lower (250):
OAS3, PDE3B, SNRNP25, LEPR, FCER1G, STARD4, VSIG4, NINL, FLRT2, SLC45A3, PNPLA3, ACO2, CXCL3, ALDH1A2, LRRC8A, LL22NC03-80A10.6, ACSL1, SLC28A3, SOBP, AGO1, TGM2, RASL11B, RND3, MARCO, SMPDL3A,
ST6GAL1, EPB41L2, SAMD9L, AFAP1L1, KCNA2, CELA2A, CNPY3, DERA, HS6ST1, MYOZ1, TCEAL3, RAI14, SMIM3, H2BC21, ACOT2, FCMR, TSPAN12, HDDC2, COMT, ATP1B1, FLT1, KCNJ5-AS1, GNG11, PAQR5, TRPV2,
PALLD, SLC2A5, PCOLCE2, CCL18, SHTN1, CXCL16, FDX1, HPGD, FRMD4A, FAM86DP, GPR34, PTS, ATP6V1F, PHF19, EPB41L1, RP11-632K20.2, DEGS2, CD84, NRIP3, CD14, CXCL1, ACOT4, GOLGA7B, ZBTB38, CNTLN,
USP2, DOCK3, MME, DHRS3, SCD, ABCG2, NEU1, PPP2R3C, LAYN, DHCR24, KAAG1, DNASE2B, CTD-2014B16.2, SCNN1G, MMD, OLFML2B, FAM20A, ZNF804A, PSD3, KIF22, CD163, ITGA3, MCU, BACE1, CNRIP1,
ME3, TFPT, RP11-206L10.2, EPAS1, TNFRSF12A, RASAL2, SEMA3C, FTH1P4, GLRX, IGFBP4, MGLL, PABIR2, NECTIN4, PHTF1, FAIM, LXN, WWTR1, DST, GALNT12, CPQ, HPGDS, ITGB1BP1, APOBR, GTF3C6, DNAJC5B,
ZHX1, FFAR4, PLPP5, ATP6V0D2, SLC36A4, SMIM10L1, SPRY2, C1QA, PPARG, OPN3, KIAA1210, CYP27A1, FMNL2, CTDSPL, KIFC3, IFITM10, GPD1, KCNK13, CIBAR1, NIPAL2, MCOLN3, CCR5, KCNJ5, FADS1, FCGR3A,
FLVCR2, CDK14, CA2, GPAT3, CNIH3, CHIT1, PARVG, SELENON, NRP1, TM6SF1, MREG, RAP1GAP, ABCC3, GEM, MYCBP, PTGS1, MEIKIN, NR1H3, DEF8, RETREG1, AIFM2, GTF2IP4, DHRSX, PLBD1, ANO5,
FEZ2, OCSTAMP, C1QC, PHLDA3, ARL6IP1, AQP9, NHSL1, TMEM117, C1QB, CLECL1, SPARC, ANKRD29, KRT17P1, CMAHP, LIPA, MYD88, BHLHE41, IFI44, UCHL1, CCL23, SLC2A9, ST7, SSBP3, ENTHD1, KMO,
DYNLT2B, APOC4-APOC2, GBE1, NRP2, METTL22, EPSTI1, SELENOP, VWA5A, TRPV4, SLC39A11, SPHK1, PPP2R5A, ME1, MICALL2, IFI44L, SLC39A8, CHI3L1, CPM, PSEN2, ADI1, SDC2, S100A1, FCGR1CP, RUMY4, TRPA1,
ATF5, IQSEC1, RAPGEF2, TNFRSF11A, PLOD1, TSPAN15, CSF3R, RABL6, CEP70, TM4SF4, IL24, MOV10, CRTAM, PDLIM4, SEL1L2, EPS8, EVL, ALG14, MAPK13, PRKACB, GMIP, PPM1E, SLC29A3, CXCL2, CLEC4A

Gene list: Commensal-Derived Butyrate Imprints Antimicrobial GSE111049 1
Study: GSE111049
